# CRCGN014_HEPG2_24H:J03

Organism: Homo sapiens
Source: Harmonizome dataset Carcinogenome Chemical Perturbation Carcinogenicity Signatures
Set type: small molecule perturbation
Association: gene-small molecule perturbation associations by differential expression of gene following small molecule perturbation
Measurement: gene expression by L1000 assay

trisodium 5-oxo-1-(4-sulfonatophenyl)-4-[(e)-(4-sulfonatophenyl)diazenyl]-2,5-dihydro-1h-pyrazole-3-carboxylate 20.58 um perturbation at 24 h in HEPG2 (Carcinogenome)

Increased expression (51):
- BACE2 (beta-secretase 2)
- CXCL2 (C-X-C motif chemokine ligand 2)
- RPL39L (ribosomal protein L39 like)
- CCDC92 (coiled-coil domain containing 92)
- GHR (growth hormone receptor)
- ATP11B (ATPase phospholipid transporting 11B (putative))
- MOK (MOK protein kinase)
- HERC6 (HECT and RLD domain containing E3 ubiquitin protein ligase family member 6)
- MEF2C (myocyte enhancer factor 2C)
- LCN2 (lipocalin 2)
- ANO10 (anoctamin 10)
- AXIN1 (axin 1)
- JADE2 (jade family PHD finger 2)
- RRAGA (Ras related GTP binding A)
- CYCS (cytochrome c, somatic)
- PAF1 (PAF1 component of Paf1/RNA polymerase II complex)
- ABHD6 (abhydrolase domain containing 6, acylglycerol lipase)
- TXNL4B (thioredoxin like 4B)
- MEST (mesoderm specific transcript)
- MUC1 (mucin 1, cell surface associated)
- PPARG (peroxisome proliferator activated receptor gamma)
- CREB1 (cAMP responsive element binding protein 1)
- HAT1 (histone acetyltransferase 1)
- ZBTB35 (zinc finger and BTB domain containing 35)
- RXYLT1 (ribitol xylosyltransferase 1)
- CSK (C-terminal Src kinase)
- SLC25A13 (solute carrier family 25 member 13)
- PLSCR3 (phospholipid scramblase 3)
- NUDT9 (nudix hydrolase 9)
- KIFBP (kinesin family binding protein)
- TBP (TATA-box binding protein)
- TRAPPC6A (trafficking protein particle complex subunit 6A)
- LOC122526780 (uncharacterized LOC122526780)
- SCRN1 (secernin 1)
- DYNLL1 (dynein light chain LC8-type 1)
- MPC1 (mitochondrial pyruvate carrier 1)
- PACSIN3 (protein kinase C and casein kinase substrate in neurons 3)
- FFAR1 (free fatty acid receptor 1)
- CCDC85B (coiled-coil domain containing 85B)
- POLD4 (DNA polymerase delta 4, accessory subunit)
- RPA3 (replication protein A3)
- PYCR1 (pyrroline-5-carboxylate reductase 1)
- CDPF1 (cysteine rich DPF motif domain containing 1)
- RTL8C (retrotransposon Gag like 8C)
- HECTD4 (HECT domain E3 ubiquitin protein ligase 4)
- KRT23 (keratin 23)
- KIT (KIT proto-oncogene, receptor tyrosine kinase)
- JUP (junction plakoglobin)
- STIMATE (STIM activating enhancer)
- NDUFAF4 (NADH:ubiquinone oxidoreductase complex assembly factor 4)
- MARCKSL1 (MARCKS like 1)

Decreased expression (58):
ZNF586, TM9SF3, CDKN1B, HSD17B11, SLC35F2, RPS4Y1, CCNB1, COG4, DHRS7, GTPBP8, THAP11, FASTKD5, FBXL12, EDEM1, ZW10, BLMH, CAB39, CDC25B, TLR4, LRPAP1, ID2, DYNLT3, SUV39H1, CTNNAL1, SYNE2,
TM9SF2, EIF5, TOMM70, MCOLN1, FIS1, ZMIZ1, LOC124907782, GNAS, ANKRD10, CRYZ, TBX3, TIMM9, FES, ITK, RGS16, LPGAT1, TRIM52, ALDH7A1, CARD9, AKAP8, BLVRA, RAPGEF6, TRMT2B, PRKCD, FUT1,
ZNF813, ZC3H4, SERF1A, GALT, SERPINB6, ITFG1, RPS5, TRIB1
